Organism: Homo sapiens
Source: DSigDB
Evidence: expression signature from Connectivity Map microarrays

Down in HL60 cells (7):
RPL37A, CXCL8, RPL38, SLC2A5, RPL27A, RPS11, HCAR3

Up in HL60 cells (9):
MT1X ADORA3 MT1HL1 MT1G MT2A MT1H MT1E MT1F HDLBP

Down in MCF7 cells (1):
- CYP1A1 (cytochrome P450 family 1 subfamily A member 1)

Up in MCF7 cells (4):
IFI27, IFI6, MAFF, EGR3

Up in PC3 cells (2):
IFITM1, ANGPTL4

Compound: megestrol
